Gene set: CRCGN011_HEPG2_24H:L04
Species: Homo sapiens
Database: Harmonizome dataset Carcinogenome Chemical Perturbation Carcinogenicity Signatures
Description: hc yellow 4 5.0 um perturbation at 24 h in HEPG2 (Carcinogenome)
Set type: small molecule perturbation
Association: gene-small molecule perturbation associations by differential expression of gene following small molecule perturbation
Measurement: gene expression by L1000 assay

Increased expression (41):
PRKCH, CXCL2, MNAT1, MYLK, SUV39H1, TLR4, RRS1, LCN2, ABHD6, TIAM1, LSR, PRR15L, CCNF, DDX42, COL11A1, IQGAP1, KLF13, RFNG, IKZF1, ZFAND3, FOXN2, HLA-DRA, MEST, NOSIP, UBE2W,
JADE2, TREM1, BMP6, DMTF1, OPRPN, CTSL, FASTKD5, CFP, CAPN6, NEMP1, NFATC4, SLC49A3, CTDSP1, ELF2, APBB2, FMO5

Decreased expression (50):
- COG7 (component of oligomeric golgi complex 7)
- NT5DC2 (5'-nucleotidase domain containing 2)
- VAT1 (vesicle amine transport 1)
- TARBP1 (tRNA guanosine 2 -O-methyltransferase TARBP1)
- CNDP2 (carnosine dipeptidase 2)
- ST6GALNAC2 (ST6 N-acetylgalactosaminide alpha-2,6-sialyltransferase 2)
- HSD17B11 (hydroxysteroid 17-beta dehydrogenase 11)
- CDC20 (cell division cycle 20)
- LDHD (lactate dehydrogenase D)
- CD320 (CD320 molecule)
- DERA (deoxyribose-phosphate aldolase)
- CCNB2 (cyclin B2)
- YME1L1 (YME1 like 1 ATPase)
- YTHDF1 (YTH N6-methyladenosine RNA binding protein F1)
- PCNA (proliferating cell nuclear antigen)
- ETFB (electron transfer flavoprotein subunit beta)
- PSMB8 (proteasome 20S subunit beta 8)
- FABP5 (fatty acid binding protein 5)
- EIF5 (eukaryotic translation initiation factor 5)
- NPIPB6 (nuclear pore complex interacting protein family member B6)
- RPS4Y1 (ribosomal protein S4 Y-linked 1)
- BDKRB1 (bradykinin receptor B1)
- ATP6V1D (ATPase H+ transporting V1 subunit D)
- OXA1L (OXA1L mitochondrial inner membrane insertase)
- CPNE3 (copine 3)
- RNFT1-DT (RNFT1 divergent transcript)
- LSM5 (LSM5 homolog, U6 small nuclear RNA and mRNA degradation associated)
- NABP2 (nucleic acid binding protein 2)
- LCMT1 (leucine carboxyl methyltransferase 1)
- BDKRB2 (bradykinin receptor B2)
- SGF29 (SAGA complex associated factor 29)
- RFC2 (replication factor C subunit 2)
- NPIPA6 (nuclear pore complex interacting protein family, member A6)
- WDR91 (WD repeat domain 91)
- LTBP4 (latent transforming growth factor beta binding protein 4)
- RAB36 (RAB36, member RAS oncogene family)
- PLEKHB2 (pleckstrin homology domain containing B2)
- EXD3 (exonuclease 3'-5' domain containing 3)
- ARPIN-AP3S2 (ARPIN-AP3S2 readthrough)
- GPRIN2 (G protein regulated inducer of neurite outgrowth 2)
- MICAL1 (microtubule associated monooxygenase, calponin and LIM domain containing 1)
- DDX3Y (DEAD-box helicase 3 Y-linked)
- GTF2H3 (general transcription factor IIH subunit 3)
- RALA (RAS like proto-oncogene A)
- OR10H1 (olfactory receptor family 10 subfamily H member 1)
- POLH (DNA polymerase eta)
- ATP8B1 (ATPase phospholipid transporting 8B1)
- ZNF276 (zinc finger protein 276)
- POLR3E (RNA polymerase III subunit E)
- GNL1 (G protein nucleolar 1)
